# ERP29

Organism: Homo sapiens
Source: Harmonizome dataset CM4AI KOLF21J CRISPRi Gene Perturbation Atlas
Set type: gene perturbation
Association: gene-gene perturbation associations by differential expression of gene A following perturbation of gene B
Measurement: gene expression by RNA-seq

endoplasmic reticulum protein 29. This gene encodes a reticuloplasmin, a protein which resides in the lumen of the endoplasmic reticulum (ER). The protein shows sequence similarity to the protein disulfide isomerase family. However, it lacks the thioredoxin motif characteristic of this family, suggesting that this protein does not function as a disulfide isomerase. The protein dimerizes and is thought to play a role in the processing of secretory proteins within the ER. Alternative splicing results in multiple transcript variants encoding different isoforms. [provided by RefSeq, Jul 2008] (NCBI Entrez Gene Database, 10961)

Increased expression (220):
SLC22A14, PGAM4, MUC6, FOXA1, TMEM151A, CASP4, RASSF10, CCDC62, GJB5, LMO2, NFAM1, TAS2R1, CYP2E1, PLIN4, TMPRSS11A, COL20A1, CHADL, NPAP1, FAM167A, ZNF492, OR52H1, NPPC, ALOX15, CD19, CELF6,
MYOM3, GIMAP7, MYO1G, CLEC14A, TMC8, SPX, HMX3, PRR22, NWD2, LHX6, ERAP2, BTBD16, ST8SIA1, B3GNT3, OXT, CACNG1, HPGD, TDRD6, ZWILCH, RLN3, ACVRL1, C8orf74, YY2, TCP11, TMEM121,
LBX2, SPDEF, SPATA31G1, NFIX, SPATS1, GBP2, MCHR1, GPX6, ZNF524, TMPRSS3, KLB, WDR64, TMEM40, ASB9, PHF24, H2BC1, ACKR5, SAXO5, CIROZ, SLC67A1, WASL-DT, CIMAP1D, TENT5D, DNAAF8, G6PC1,
TTLL13, CFAP65, CEP85, TSPAN1, TBX6, RNF113B, SLC45A2, TLR8, TLR7, TACSTD2, COL6A6, TUBA3E, TFPI, PCDHA8, RAB41, C1QTNF2, SLC12A3, OR52E5, OR51M1, ARMCX5-GPRASP2, UGT2B7, GATA2, PNPLA1, FAM131C, VCX3B,
BARX2, TACR2, STK26, SLC22A10, HBE1, CYS1, COX6A2, C22orf42, RASGRP4, OR52K1, SERPINA5, CDK20, ANKS4B, EMILIN1, FBXO47, PEBP4, CDH15, EDN2, CST4, RSPH10B2, CGB2, KLF4, PBK, CAMK2B, PRM1,
NPFFR1, SLC6A12, FAM135B, CLRN1, HLA-DOB, ITGA8, NKX6-3, NKX6-2, GLDN, ERVV-2, ERVV-1, ETV3L, BRIP1, ADRA2A, VMO1, LOXHD1, CFAP126, PRR35, ARL13A, ANKRD53, TPPP2, SMIM13, GDPD5, DMRT1, PNLIP,
NCR3, CSF1R, UFSP1, WFDC13, SLC51B, GSTM5, ACTR3C, LIMS3, TBC1D28, PTGDR, ECM1, OR4D10, ACSM1, RUFY4, IER5L, CLCNKA, CLCNKB, PSMA8, FCGR3A, TMEM52B, KLHL26, CLNK, ALG12, NXF3, ANXA1,
PPP1R3G, SLX1A, TGM7, TTC36, IL12A, FCN3, ITGBL1, CLEC7A, APOH, RPA4, LRRC32, HSPB2, TMEM132E, TCF21, ACOX2, TRPM8, KCNK3, APLNR, GCH1, VPS13C, GRB14, MALSU1, CNPPD1, FGF12, C2CD4D,
CDH12, ATP6V1G2, UBA5, DISP1, ANGEL1, BOLA3, STAU2, ARFRP1, ATP5ME, PEX11B, SFSWAP, VPS8, ACADSB, TCF7L1, DACH1, LRRN3, SUOX, ANKRD18A, TRMO, CAPS2

Decreased expression (105):
AFG2A, BTN3A3, FREM2, IL17RC, TSEN15, RBM7, ADAMTSL3, TDRD1, TMEM219, CRIP2, RNF8, STK36, RUMY2, MEIOB, DGAT2, IGFBPL1, CPNE4, MARCHF11, MARCHF9, ZNF527, RIPK4, STX16, GRID2, NBPF14, MRPS35,
GLI4, RNMT, PRRT3, RNF212B, DEPDC7, CAPN12, CLPSL1, PPFIBP1, IGFBP2, RNFT1, PDGFRA, MAPK13, CALY, ERP29, SEL1L, DACT2, CHMP4B, TTC14, SLC10A1, DHDH, C3orf62, BCL2L10, BCL2L1, MED19, CCK,
YAF2, ADAMTS16, TIMM9, TRA2B, PTPN1, ANKRD36B, REXO2, BRD8, TYW5, VKORC1, POU3F4, IFT56, CCDC121, TXNL4A, NKPD1, ACACA, PPOX, PADI2, SERPINI2, GPM6B, IMPG1, CARMIL3, TICRR, DNAI7, GPR68,
TNFRSF11B, UNC93A, CRYAB, SLC22A1, APBB3, TIE1, SLC16A11, SUV39H2, MOGAT3, LRRC59, MBOAT4, NPPA, MAN1B1, ANK3, ARHGEF15, DUSP26, TOR4A, JAG2, SMKR1, FLT3LG, TMC2, CATSPERD, LDHAL6A, EDF1, COX7A1,
HDAC3, ZNF471, NFE2L1, ANO7, TMED7
